Gene list: LJP007 A549 24H-everolimus-0.04
Species: Homo sapiens
Database: Enrichr library LINCS L1000 Chem Pert
Set type: genes differentially expressed after treatment with a drug or compound
Resource: https://clue.io/

Up-regulated or higher (7):
IGF1R, NR4A2, CPE, CCDC92, FABP4, TFF1, PIK3C2B

Down-regulated or lower (9):
ASNS DLK1 MYCBP NPY PRAME PSAT1 PYCR1 VLDLR YARS1
